Gene list: LJP007 HT29 24H-HG-14-10-04-0.37
Species: Homo sapiens
Database: Enrichr library LINCS L1000 Chem Pert
Set type: genes differentially expressed after treatment with a drug or compound
Resource: https://clue.io/

Up-regulated or higher (103):
- S100A11 (S100 calcium binding protein A11)
- TNS1 (tensin 1)
- SPINK1 (serine peptidase inhibitor Kazal type 1)
- TIAM1 (TIAM Rac1 associated GEF 1)
- YPEL5 (yippee like 5)
- ISG15 (ISG15 ubiquitin like modifier)
- SYT17 (synaptotagmin 17)
- GULP1 (GULP PTB domain containing engulfment adaptor 1)
- SULT1C2 (sulfotransferase family 1C member 2)
- DNAJB2 (DnaJ heat shock protein family (Hsp40) member B2)
- IFI6 (interferon alpha inducible protein 6)
- HLA-E (major histocompatibility complex, class I, E)
- CSTB (cystatin B)
- EIF1AY (eukaryotic translation initiation factor 1A Y-linked)
- DEPP1 (DEPP autophagy regulator 1)
- SYNE2 (spectrin repeat containing nuclear envelope protein 2)
- CFD (complement factor D)
- AGR2 (anterior gradient 2, protein disulphide isomerase family member)
- MID1 (midline 1)
- WFDC2 (WAP four-disulfide core domain 2)
- GRN (granulin precursor)
- NIPSNAP1 (nipsnap homolog 1)
- HPGD (15-hydroxyprostaglandin dehydrogenase)
- GOLGA8H (golgin A8 family member H)
- RPS4Y1 (ribosomal protein S4 Y-linked 1)
- AHR (aryl hydrocarbon receptor)
- RNASE4 (ribonuclease A family member 4)
- PVALB (parvalbumin)
- PDCD4 (programmed cell death 4)
- IDS (iduronate 2-sulfatase)
- IFI44L (interferon induced protein 44 like)
- MLPH (melanophilin)
- FOXO4 (forkhead box O4)
- PRG2 (proteoglycan 2, pro eosinophil major basic protein)
- TIMP1 (TIMP metallopeptidase inhibitor 1)
- DAB2 (DAB adaptor protein 2)
- AOC1 (amine oxidase copper containing 1)
- ERBB3 (erb-b2 receptor tyrosine kinase 3)
- RNASE1 (ribonuclease A family member 1, pancreatic)
- COL21A1 (collagen type XXI alpha 1 chain)
- GPNMB (glycoprotein nmb)
- CITED2 (Cbp/p300 interacting transactivator with ED-rich tail 2)
- DUSP10 (dual specificity phosphatase 10)
- SH3BGRL (SH3 domain binding glutamate rich protein like)
- VAT1 (vesicle amine transport 1)
- IFI27 (interferon alpha inducible protein 27)
- ADGRF5 (adhesion G protein-coupled receptor F5)
- RGS1 (regulator of G protein signaling 1)
- TUBA1A (tubulin alpha 1a)
- CTSE (cathepsin E)
- CYP4B1 (cytochrome P450 family 4 subfamily B member 1)
- EPHA3 (EPH receptor A3)
- ADIRF (adipogenesis regulatory factor)
- JAG1 (jagged canonical Notch ligand 1)
- SRC (SRC proto-oncogene, non-receptor tyrosine kinase)
- RNF128 (ring finger protein 128)
- SCGB1A1 (secretoglobin family 1A member 1)
- LY96 (lymphocyte antigen 96)
- CAPG (capping actin protein, gelsolin like)
- CEACAM5 (CEA cell adhesion molecule 5)
- ARMCX1 (armadillo repeat containing X-linked 1)
- DYNLT3 (dynein light chain Tctex-type 3)
- KLF6 (KLF transcription factor 6)
- GPR137B (G protein-coupled receptor 137B)
- DST (dystonin)
- KRT19 (keratin 19)
- TNFSF10 (TNF superfamily member 10)
- TRIM2 (tripartite motif containing 2)
- CPA3 (carboxypeptidase A3)
- RGS5 (regulator of G protein signaling 5)
- DYNLRB1 (dynein light chain roadblock-type 1)
- RETREG1 (reticulophagy regulator 1)
- PPP1R3C (protein phosphatase 1 regulatory subunit 3C)
- ERBB2 (erb-b2 receptor tyrosine kinase 2)
- GNB5 (G protein subunit beta 5)
- DDX3Y (DEAD-box helicase 3 Y-linked)
- RAP1GAP (RAP1 GTPase activating protein)
- MATN2 (matrilin 2)
- SQSTM1 (sequestosome 1)
- ANK3 (ankyrin 3)
- TCEAL4 (transcription elongation factor A like 4)
- ATP9A (ATPase phospholipid transporting 9A)
- PLEKHA5 (pleckstrin homology domain containing A5)
- CTSA (cathepsin A)
- HSPB8 (heat shock protein family B (small) member 8)
- TOX3 (TOX high mobility group box family member 3)
- GSN (gelsolin)
- DEFB1 (defensin beta 1)
- PLCB4 (phospholipase C beta 4)
- WDTC1 (WD and tetratricopeptide repeats 1)
- PSCA (prostate stem cell antigen)
- LGR4 (leucine rich repeat containing G protein-coupled receptor 4)
- SDC4 (syndecan 4)
- BACE2 (beta-secretase 2)
- FGG (fibrinogen gamma chain)
- GAS6 (growth arrest specific 6)
- EAPP (E2F associated phosphoprotein)
- BTG1 (BTG anti-proliferation factor 1)
- LGALS3 (galectin 3)
- TFF3 (trefoil factor 3)
- PLA1A (phospholipase A1 member A)
- MVP (major vault protein)
- EDN1 (endothelin 1)

Down-regulated or lower (43):
SRP72 SERHL2 FGR ODC1 S100A9 PAICS FASN HMMR CDC7 MELK CEP57 PLK1 RFC3 PRKACB IL32 TIMM9 TFRC MFN2 ATG3 HSPD1 S100A8 KCTD12 EIF5 PCSK1 CPE
SRM IFRD2 CENPA SLC2A5 KRT17 ACSL1 CCNA2 CXCL8 ALDH1A3 ALDOA CKS2 FGFBP1 MYBPC1 ABCE1 KIF20A DNAJC9 PPAT PRPF4
